Organism: Homo sapiens
Source: KnockTF
Method: differential expression after knockdown or knockout of a transcription factor or cofactor; direction is not given

Most changed genes, in the source's order (500):
IPCEF1, GSDMA, HPGD, CACNA1B, CDH23, PBX1, CPM, TINAG, FBLN2, SEMA3C, NRSN1, PHACTR1, GGN, HBG2, VSIR, IGFN1, ATP4A, CD274, KIF1A, TNF, PLCB2, EPHB1, EGR3, C2CD4C, PDGFRA,
BMPER, MMP20, SLC4A1, RPLP0P2, SLC6A3, P2RX1, PDZD2, KRT15, TP53AIP1, CYP2E1, TFF2, C22orf23, PTPRD, PLVAP, RIPOR3, PRDM6, MGLL, MAG, CLEC18C, PAX6, REEP1, FUT5, CMKLR1, BTN1A1, BST1,
DENND2A, IYD, IL33R, NFATC1, SYT13, SLC45A4, NRG1, AQP12B, TFF1, CLEC18B, DLX3, EXPH5, FGF12, DNAH6, ALLC, MCTP1, FAM177B, CYRIA, MGAM, PRSS22, CLMB, ADAM8, SYCE1L, VNN3P, ULK2,
COL9A1, PLEKHG1, PTPRE, PIWIL4, KCNF1, ITGAM, KCND3, LAYN, SULT1E1, IL27, LEKR1, FERMT3, GOLGA6B, DGCR5, MYLK3, UROC1, JPH2, FXYD7, MUC5B, HAO1, IRF4, PGM5, ALDH1A3, ECT2L, PALLD,
ARHGAP22, KRT12, PPAN-P2RY11, TLX2, KIRREL2, CORO2B, FUZ, ZNF541, MYCN, CAND2, C20orf144, ZFYVE28, UCP3, ERC2, INSYN1, AKAP3, CHAC1, CALB2, CDH26, TMEM63C, ADD2, ADAMTS1, SAMSN1, HEPN1, ZIC2,
SHOX2, HBA1, MYL11, TNFSF12-TNFSF13, KLF8, BANK1, TMOD4, IL31RA, TMEM92, DISP3, LOC93432, MATN3, FZD9, CXCR4, PIK3R3, TMC4, LRRC25, TMEM132B, ABCA9, KCNAB3, CDKN2B, SLC26A4, RAG1, GRAMD1C, ARHGAP8,
IL4I1, PCDH1, SPINT1, PAPLN, MMP9, PDE8B, GALR3, RNF112, EPB41L4A, NCAN, GFPT2, JAM2, FUT2, SCN5A, SRPK3, OR2H1, CTAGE1, CPEB1, GBP3, SLC67A1-AS, ALG1L1P, RFPL4A, LOC400548, HES2, CHST6,
IHH, SLC4A5, ITIH4, HBEGF, NTSR1, HCK, RTN1, ODAPH, DRD4, EFNB2, LBH, HABP2, NCAM1, THBS4, CSGALNACT1, CD27, ITGAX, MRAP, H2BC17, WFDC2, IL18, SCN4A, DGKH, OTOF, FAM194C,
NAV1, KLF4, RASGEF1B, PELI2, GULP1, PCDH19, GFI1B, ANKDD1A, METRNL, RUFY4, PKD1L3, LIPH, WLS, CIMAP1C, LRRC8C-DT, SH3BGR, ATP6V0A4, FABP7, TMEM220, ZNF540, GRIN1, MIR1307, TMPRSS4, TRIM54, SHROOM4,
FAM89A, NPB, TNFSF14, GCNT3, FGF9, MDFIC, GPR161, GABRA2, KIF6, FADS6, AMIGO3, KEL, KRT20, LDLRAD1, UGT1A3, TSSK4, APOBEC3D, PPP2R3A, COXFA4L3, SAMD13, FAM167B, MIR23AHG, GDA, CYP39A1, CFAP263,
IL20RB, ATP5MGL, TMEM150C, GABRA3, LAMP3, LIPE, APBA1, CUBN, DUOX2, GRIK4, LGI3, COL3A1, SLC6A19, CNIH2, SLC35F3, ZBTB7C, COL14A1, COLQ, PTPRVP, RTL9, ANKRD34A, AKAP12, NAALADL1, CEACAM22P, TREH,
ANGPT2, ABCC11, MPPED1, TIE1, TENT5C, ALDH8A1, SAA4, EREG, ENKUR, THRSP, DGKI, CREB5, PODN, OLFML3, RTN4R, C6orf52, PPP1R3A, GDNF, CYP7B1, PLD5, FSCN2, C11orf96, STPG3, LHB, FA2H,
NRBP2, MNX1, ANKRD53, NTN3, UTS2R, LAMC3, MT1G, GPHA2, TRIM31, C1QTNF1, BAAT, ZMYND12, PLA2G4C, NPR3, SPDEF, FGL2, DSG1, FOXH1, DENND2D, CLCF1, FLJ13224, SELENOV, GALNT7, BICDL1, CFAP251,
PKIA, HEATR4, LIM2, SLC25A41, INSIG1, CACNG4, NKX3-2, RAB3IL1, SNX32, FER1L4, MFAP3L, INHBB, PSORS1C3, OTC, VASH1, CEP170P1, KCNC3, ADCY1, NES, ARSI, AQP6, RPSAP52, NR3C2, HOXA2, PTAFR,
LINC01816, KLF5, UBASH3B, ADAM19, RBM24, EGR1, DUSP4, CHRND, BCL2L10, PLA2G4D, PEAR1, TANC1, LOXL1, VPREB3, OCLM, RBM44, FRZB, NCF2, RAB3B, RASD1, ITGA10, RASSF5, ARG1, TPPP2, HDAC9,
TNFRSF9, COL17A1, SNPH, ESRP1, LAMA4, ELOVL4, LRAT, FMOD, CD93, FLRT1, CFP, TMOD2, SOX15, AMHR2, PCNX2, CDH13, CRB2, CCDC3, SORCS3, MFSD2A, PDILT, RNASE2, ZNF804A, SYNPO2, AMZ1,
CCDC87, MACC1, ACP7, KIRREL1, FOXD2, C1QL4, COL25A1, CELA3B, TCAM1P, PCDHA3, ZNF432, LOC100131496, PCDHGB5, SCN1A, TNS4, PRR22, ATP5F1EP2, MEIS3, ACCS, PLEK2, WDR54, PLIN1, GPR20, ATP2B2, CYP1A1,
CACNA1H, SMARCD3, IL17RD, MPP2, EMILIN3, GNMT, GALNT10, EDN1, IQCH, ACTN3, EGFL7, RCC1, CNGA1, SCN1B, LEFTY1, ALDH3B1, MYO18B, MYOF, IGLON5, PDE5A, PLA2G2A, CARMIL1, NEK10, KCNJ10, TBXA2R,
PEBP4, HBA2, ARHGAP4, PDLIM7, ZMYND15, GSTZ1, ARHGAP40, NRP1, HCRTR1, POM121L9P, TMCC2, BCL2A1, ZAN, KATNAL2, KRT13, KIAA0040, UBE2Q2P1, SPP1, TMEM145, ITGAV, B4GALT6, MOV10L1, SPTBN4, JUNB, TPM2,
ZNF117, ABLIM3, APOC1P1, FGF22, WNT8B, IL2RB, BCHE, SLC8A2, WFDC3, CCDC136, BNIPL, EIF4E3, ANKK1, ZACN, PARP6, GABRE, KIAA0513, PLXNC1, FRMD5, CYP3A5, LRTM2, NOSTRIN, LAIR1, OSBPL7, TMC8

Perturbed factor: RBM25 (DataSet_02_119)
